Silenced gene: AGAP6
Species: Homo sapiens
Database: CM4AI KOLF21J CRISPRi Gene Perturbation Atlas, Harmonizome

Up-regulated genes (261):
ACAT2, ACOT12, ACSM5, ADAM33, ADCK5, ADGRA1, ADRA1B, ADTRP, AFF3, AFP, AGBL1, AGR2, AGXT2, ALAS2, ALG10B, AMER3, AMFR, ANGPTL7, APOBEC1, APOL6, AQP8, ARMC12, ASB10, ATOH1, BMP4,
BOLL, BTNL2, C12orf71, C15orf62, C19orf67, C1orf35, C3AR1, C8G, C9orf50, CALCA, CAPN14, CCDC136, CCDC38, CCDC69, CCDC70, CCL25, CCNB3, CD27, CD300LF, CD5, CD96, CDH15, CDH24, CDKN2A, CELSR3,
CER1, CFAP47, CHRNA6, CHRNB2, CIMIP7, CIROZ, CLBA1, CLK3, COX8C, COXFA4L3, CPNE5, CSF1R, CT55, CTTN, CXCL16, CYP4A11, DAGLB, DBH, DCST1, DNAH8, DNASE1L1, DUSP9, ELAVL3, ELP6, EN1,
EREG, EVI2A, FABP12, FAIM2, FAM171A1, FAM177B, FAM240A, FAM81A, FBXO36, FCER1G, FOXC1, FOXE3, FSD1, FUT3, FYB1, GATA2, GATM, GCNT3, GCSAM, GML, GNG5B, GNG8, GOLGA6A, GOLGA8H, GOLT1B,
GPR22, GPR35, GRIK3, GRIK5, GRIN1, GRM6, GUCY1A1, H3-7, HAMP, HBP1, HECTD3, HIGD1C, HLA-DMB, HOXB3, HPR, HS3ST1, HSD17B13, HSF5, HSPB9, IBSP, IER5L, IFNK, IGF2, IGFL3, IL1B,
IMPG1, INKA1, IPMK, ISLR2, ITGB3, ITK, JMY, KCNK3, KDM4A, KIF12, KLF9, KLRF2, LASP1NB, LGMN, LILRB4, LIPG, LITAFD, LIX1, LRGUK, LSM14B, LTBP3, LUZP1, LYPD5, LYSMD4, MAGED4,
MAMLD1, MAP3K19, MATN4, MCM2, MIA, MINDY4B, MMP17, MS4A15, MSANTD4, MSX1, MUC20, MYBPHL, NACA2, NAT2, NCCRP1, NFIX, NNMT, NOL11, NRN1L, NT5DC4, NUTM2B, NWD1, OLFML1, OR14A16, OR2A14,
OR52I2, ORM2, OVOL3, P2RX6, P2RY8, P4HA1, P4HTM, PAK5, PAX5, PCDHGA4, PHF24, PI16, PIK3C2G, PITX1, PKDREJ, PLEKHD1, PNPLA3, PPP1R3G, PSMA8, PTBP2, PTH2, PTPN22, R3HDML, RAE1, RANBP3L,
RASAL2, RASAL3, RBBP8NL, RHBDD3, ROS1, RPL3L, RPP30, RSAD2, RTBDN, RTN4RL1, RTP3, SERPINB5, SERPINB8, SGPP2, SH3TC2, SLC16A10, SLC17A8, SLC22A24, SLC22A25, SLC38A10, SLC38A3, SLC38A8, SLC6A19, SLC7A4, SLIT3,
SOWAHA, SP2, SPNS3, SYT15B, SYT5, TAFAZZIN, TAS2R19, TAT, TBC1D3L, TDP2, TEX19, TF, TFAP2A, TIA1, TLR8, TMEM217, TMEM223, TMPRSS7, TNR, TPPP2, TRADD, TRAPPC10, TREML1, TSPAN19, UBA7,
USP13, USP27X, VWA3A, VWC2L, WFDC10B, WFDC8, ZBTB2, ZEB2, ZNF593OS, ZNF674, ZNF730
